CPC011 VCAP 24H-lansoprazole-10.0
Homo sapiens, Enrichr library LINCS L1000 Chem Pert

Set type: genes differentially expressed after treatment with a drug or compound
Resource: https://clue.io/

Up-regulated or higher (20):
C11orf58, BCAT1, DDX19A, ERAP1, FN1, WDR26, ZSCAN12, CGGBP1, EPCAM, CLIC1, APOBEC3A, GREM2, GYG2, GCAT, HNRNPH2, ARMH3, CPS1-IT1, CPNE6, BACE1, GABRA4

Down-regulated or lower (37):
- AKR1C1 (aldo-keto reductase family 1 member C1)
- LHX1 (LIM homeobox 1)
- TMEM231 (transmembrane protein 231)
- ETS1 (ETS proto-oncogene 1, transcription factor)
- UBOX5 (U-box domain containing 5)
- RBKS (ribokinase)
- PRDM5 (PR/SET domain 5)
- FUT1 (fucosyltransferase 1 (H blood group))
- PTGES (prostaglandin E synthase)
- PTPRC (protein tyrosine phosphatase receptor type C)
- IL6ST (interleukin 6 cytokine family signal transducer)
- NENF (neudesin neurotrophic factor)
- RELB (RELB proto-oncogene, NF-kB subunit)
- IGHM (immunoglobulin heavy constant mu)
- NOX4 (NADPH oxidase 4)
- PRPF18 (pre-mRNA processing factor 18)
- PPIA (peptidylprolyl isomerase A)
- ITGB3BP (integrin subunit beta 3 binding protein)
- MPZL1 (myelin protein zero like 1)
- MYCBP2 (MYC binding protein 2)
- TAFAZZIN (tafazzin, phospholipid-lysophospholipid transacylase)
- JAG2 (jagged canonical Notch ligand 2)
- NPHP4 (nephrocystin 4)
- PPP1R14B (protein phosphatase 1 regulatory inhibitor subunit 14B)
- CALU (calumenin)
- ZNF83 (zinc finger protein 83)
- ZNF132 (zinc finger protein 132)
- PPP2R5D (protein phosphatase 2 regulatory subunit B'delta)
- KLHL20 (kelch like family member 20)
- HMOX1 (heme oxygenase 1)
- CMAS (cytidine monophosphate N-acetylneuraminic acid synthetase)
- HBS1L (HBS1 like translational GTPase)
- C2CD2L (C2CD2 like)
- SMYD3 (SET and MYND domain containing 3)
- TCFL5 (transcription factor like 5)
- LHCGR (luteinizing hormone/choriogonadotropin receptor)
- SLC27A3 (solute carrier family 27 member 3)
